DNAJB12
Homo sapiens, Harmonizome dataset CM4AI KOLF21J CRISPRi Gene Perturbation Atlas

DnaJ (Hsp40) homolog, subfamily B, member 12. DNAJB12 belongs to the evolutionarily conserved DNAJ/HSP40 family of proteins, which regulate molecular chaperone activity by stimulating ATPase activity. DNAJ proteins may have up to 3 distinct domains: a conserved 70-amino acid J domain, usually at the N terminus; a glycine/phenylalanine (G/F)-rich region; and a cysteine-rich domain containing 4 motifs resembling a zinc finger domain (Ohtsuka and Hata, 2000 [PubMed 11147971]).[supplied by OMIM, Mar 2008] (NCBI Entrez Gene Database, 54788)

Set type: gene perturbation
Association: gene-gene perturbation associations by differential expression of gene A following perturbation of gene B
Measurement: gene expression by RNA-seq

Increased expression (231):
TBX20, GIP, OR52H1, CD14, CD160, PRSS41, ZNF662, HES7, SSTR1, SPDYE4, GJB3, COLEC10, NUAK1, PDE6C, ZNF99, NRN1, NDRG1, GJA3, OR5P3, HLF, CFL2, CD274, CD5, IL11RA, PAX9,
PAX6, GNRHR, MUC22, BRF2, DIO3, CLEC14A, IKZF3, C2orf78, KCNU1, GPAT2, NWD2, KYNU, C9orf153, PTGER4, NFAM1, TUBB1, MUSK, TRIM72, TRIM77, TCAF2, ARSI, BSX, SENP1, GUCY2D, PNLDC1,
ATP13A5, CIMIP4, CFAP119, FYB1, MT3, CLDN16, CD300LF, OR2T8, FOXN4, RSPH4A, TMPRSS6, MYPN, AJM1, SPATA46, ERFE, EPCIP, PNMA6F, WASL-DT, LRRC8C-DT, PRRT1B, CD8B2, SERTM2, IHO1, TMEM225B, TEX55,
FCMR, MYL10, SCRT2, MSX1, TMEM236, AMHR2, CKM, TRIM60, PTGDR2, MAP1LC3C, ACTL8, ARFGAP1, NHLRC1, TLR6, C1QTNF2, TSPAN8, ZNF705D, UGT2A1, ASIC4, IL1R2, PGA5, CAPN8, ATP2B3, CCR8, EXOC3L4,
LIPJ, SLC10A6, CT55, FIBIN, BAHCC1, HCK, ALOXE3, TEKT2, TEX19, KISS1, PPP1R14C, FBXO40, GABRR1, APOC2, SPATA4, RGS11, NLRC3, DQX1, HHLA2, HHATL, CRYBB3, TAS2R50, RIMS1, GOLGA6A, CPA1,
DMRT1, DNA2, SMPD1, SYT5, ZPBP, SLC36A2, BHLHA15, GOLGA8N, PDK4, UPK1A, POU5F1B, CXorf58, LRRN4, LMX1A, ITGA8, PGR, TMPPE, CDH26, HMGB4, MOBP, H6PD, FAIM2, POU4F1, ART1, FNDC9,
EMCN, ANXA1, OR10G3, ALLC, PTPN7, BIN2, TGM1, GH2, AMER2, IGFL2, PGM5, FGF3, ACRBP, RNASE6, NR2F1, SIAE, CLNK, DCST1, MMP10, NUTM2A, A3GALT2, EBF2, KRT15, DUSP26, SUN3,
CSF3R, APOF, GP1BB, RASSF5, ZNF408, GIPC1, COL4A4, MUC7, FARSA, USP10, CCDC9, NFATC2IP, ARL14EP, TTLL10, FPGT, MMAA, TAP1, RNF170, NDRG2, SLC46A1, CHN2, FREM3, NHLH2, CRIP3, SSB,
GALNT18, TMEM170B, NEMP1, RBM5, DSCAM, METAP1D, RARS2, CHAF1B, NAA30, POU5F1, SIX4, ARHGAP8, KCNN2, RAB11FIP3, SLC23A2, CPEB2, IFFO1, GSS, SLC18B1, POLD3, NPTN, GOLPH3, CIAO2A, PKIG, UBL4A,
INO80C, SREBF1, DCUN1D4, FUOM, EEF1B2, CARD11

Decreased expression (121):
- GYG2 (glycogenin 2)
- GLIS1 (GLIS family zinc finger 1)
- KCNE3 (potassium voltage-gated channel subfamily E regulatory subunit 3)
- IRF9 (interferon regulatory factor 9)
- CASR (calcium sensing receptor)
- SYNPO (synaptopodin)
- OTOG (otogelin)
- HSD17B1 (hydroxysteroid 17-beta dehydrogenase 1)
- ZC3HAV1 (zinc finger CCCH-type containing, antiviral 1)
- GLOD4 (glyoxalase domain containing 4)
- CRABP2 (cellular retinoic acid binding protein 2)
- PLA2G4B (phospholipase A2 group IVB)
- GOLIM4 (golgi integral membrane protein 4)
- SERF1B (small EDRK-rich factor 1B)
- INHBA (inhibin subunit beta A)
- TMEM94 (transmembrane protein 94)
- FBXO15 (F-box protein 15)
- RBM20 (RNA binding motif protein 20)
- DPYD (dihydropyrimidine dehydrogenase)
- LDHA (lactate dehydrogenase A)
- CD247 (CD247 molecule)
- CCDC107 (coiled-coil domain containing 107)
- CCNT2 (cyclin T2)
- KIF18B (kinesin family member 18B)
- PARD3B (par-3 family cell polarity regulator beta)
- OXLD1 (oxidoreductase like domain containing 1)
- ANKRD42-DT (ANKRD42 divergent transcript)
- DMBX1 (diencephalon/mesencephalon homeobox 1)
- SERPINA10 (serpin family A member 10)
- SLC5A8 (solute carrier family 5 member 8)
- PLA2G10 (phospholipase A2 group X)
- MUC1 (mucin 1, cell surface associated)
- FOXD1 (forkhead box D1)
- C5orf58 (chromosome 5 open reading frame 58)
- RASA4B (RAS p21 protein activator 4B)
- PNMA5 (PNMA family member 5)
- HES4 (hes family bHLH transcription factor 4)
- RFX6 (regulatory factor X6)
- CLIP4 (CAP-Gly domain containing linker protein family member 4)
- IDO2 (indoleamine 2,3-dioxygenase 2)
- P2RY2 (purinergic receptor P2Y2)
- ZNF804A (zinc finger protein 804A)
- AGA-DT (AGA divergent transcript)
- CNGB3 (cyclic nucleotide gated channel subunit beta 3)
- TEX12 (testis expressed 12)
- RWDD2A (RWD domain containing 2A)
- TRHR (thyrotropin releasing hormone receptor)
- PDCD1LG2 (programmed cell death 1 ligand 2)
- INKA1 (inka box actin regulator 1)
- SLC25A34 (solute carrier family 25 member 34)
- NMBR (neuromedin B receptor)
- C11orf42 (chromosome 11 open reading frame 42)
- BGN (biglycan)
- PNMA8C (PNMA family member 8C)
- F11 (coagulation factor XI)
- BTNL9 (butyrophilin like 9)
- MAEL (maelstrom spermatogenic transposon silencer)
- TLCD3B (TLC domain containing 3B)
- CEP78 (centrosomal protein 78)
- TMEM150A (transmembrane protein 150A)
- ACACB (acetyl-CoA carboxylase beta)
- SMTN (smoothelin)
- JMJD1C (jumonji domain containing 1C)
- H2BC15 (H2B clustered histone 15)
- THAP4 (THAP domain containing 4)
- NRIP2 (nuclear receptor interacting protein 2)
- NUDT9 (nudix hydrolase 9)
- USP28 (ubiquitin specific peptidase 28)
- KRAS (KRas proto-oncogene, GTPase)
- MARCHF8 (membrane associated ring-CH-type finger 8)
- RPS3A (ribosomal protein S3A)
- CXCL6 (C-X-C motif chemokine ligand 6)
- HPDL (4-hydroxyphenylpyruvate dioxygenase like)
- THSD7B (thrombospondin type 1 domain containing 7B)
- DNAJB6 (DnaJ heat shock protein family (Hsp40) member B6)
- PIM2 (Pim-2 proto-oncogene, serine/threonine kinase)
- OSTC (oligosaccharyltransferase complex non-catalytic subunit)
- PDHX (pyruvate dehydrogenase complex component X)
- RAB11FIP5 (RAB11 family interacting protein 5)
- RNF20 (ring finger protein 20)
- ITPR3 (inositol 1,4,5-trisphosphate receptor type 3)
- DGCR8 (DGCR8 microprocessor complex subunit)
- GAL (galanin and GMAP prepropeptide)
- BCKDHA (branched chain keto acid dehydrogenase E1 subunit alpha)
- TAOK1 (TAO kinase 1)
- SDCBP2 (syndecan binding protein 2)
- SMAP2 (small ArfGAP2)
- ZDHHC8 (zDHHC palmitoyltransferase 8)
- YY1 (YY1 transcription factor)
- CUBN (cubilin)
- MAP1A (microtubule associated protein 1A)
- BLOC1S3 (biogenesis of lysosomal organelles complex 1 subunit 3)
- HID1 (HID1 domain containing)
- FRYL (FRY like transcription coactivator)
- EXOC2 (exocyst complex component 2)
- USP18 (ubiquitin specific peptidase 18)
- RAB35 (RAB35, member RAS oncogene family)
- BBS4 (Bardet-Biedl syndrome 4)
- FKBP14 (FKBP prolyl isomerase 14)
- WDR90 (WD repeat domain 90)
- KPNA3 (karyopherin subunit alpha 3)
- ERBB2 (erb-b2 receptor tyrosine kinase 2)
- ZNF385B (zinc finger protein 385B)
- UBE2V2 (ubiquitin conjugating enzyme E2 V2)
- HSD17B4 (hydroxysteroid 17-beta dehydrogenase 4)
- LYPD1 (LY6/PLAUR domain containing 1)
- PLPPR4 (phospholipid phosphatase related 4)
- PIWIL4 (piwi like RNA-mediated gene silencing 4)
- PSME3IP1 (proteasome activator subunit 3 interacting protein 1)
- TRIM16 (tripartite motif containing 16)
- GPC1 (glypican 1)
- SVIL (supervillin)
- FAAH (fatty acid amide hydrolase)
- SNX24 (sorting nexin 24)
- CACNA2D3 (calcium voltage-gated channel auxiliary subunit alpha2delta 3)
- SH3RF1 (SH3 domain containing ring finger 1)
- TMEM135 (transmembrane protein 135)
- RSRC2 (arginine and serine rich coiled-coil 2)
- PRKAA2 (protein kinase AMP-activated catalytic subunit alpha 2)
- SDK1 (sidekick cell adhesion molecule 1)
- TCEAL8 (transcription elongation factor A like 8)
